Set: BRD-K52911425_GDC-0941_HS578T_24_h_3.33_um
Species: Homo sapiens
Database: Harmonizome dataset LINCS L1000 CMAP Signatures of Differentially Expressed Genes for Small Molecules
Set type: small molecule perturbation
Association: gene-small molecule associations by differential expression of gene following small molecule perturbation
Measurement: gene expression by L1000 assay

Increased expression (71):
- 1060P11.3
- ABCA8 (ATP binding cassette subfamily A member 8)
- ADH1B (alcohol dehydrogenase 1B (class I), beta polypeptide)
- ADIRF (adipogenesis regulatory factor)
- ADRB2 (adrenoceptor beta 2)
- AREG (amphiregulin)
- ARG1 (arginase 1)
- ASPN (asporin)
- ASXL2 (ASXL transcriptional regulator 2)
- AZGP1 (alpha-2-glycoprotein 1, zinc-binding)
- BCL11A (BCL11 transcription factor A)
- C7 (complement C7)
- CAMK2N1 (calcium/calmodulin dependent protein kinase II inhibitor 1)
- CD36 (CD36 molecule (CD36 blood group))
- CDC25B (cell division cycle 25B)
- CEACAM6 (CEA cell adhesion molecule 6)
- CELSR2 (cadherin EGF LAG seven-pass G-type receptor 2)
- CFB (complement factor B)
- COL10A1 (collagen type X alpha 1 chain)
- COLEC11 (collectin subfamily member 11)
- CREB1 (cAMP responsive element binding protein 1)
- CST1 (cystatin SN)
- DDC (dopa decarboxylase)
- DLK1 (delta like non-canonical Notch ligand 1)
- EGR1 (early growth response 1)
- EGR3 (early growth response 3)
- F13A1 (coagulation factor XIII A chain)
- FABP4 (fatty acid binding protein 4)
- FAXDC2 (fatty acid hydroxylase domain containing 2)
- FGFR2 (fibroblast growth factor receptor 2)
- FOXO4 (forkhead box O4)
- FXYD3 (FXYD domain containing ion transport regulator 3)
- GAGE3
- GATA3 (GATA binding protein 3)
- GNAI1 (G protein subunit alpha i1)
- GPR37 (G protein-coupled receptor 37)
- GPX3 (glutathione peroxidase 3)
- HS2ST1 (heparan sulfate 2-O-sulfotransferase 1)
- HSD17B2 (hydroxysteroid 17-beta dehydrogenase 2)
- IRS1 (insulin receptor substrate 1)
- ITGBL1 (integrin subunit beta like 1)
- KDM7A (lysine demethylase 7A)
- KLF10 (KLF transcription factor 10)
- LDB2 (LIM domain binding 2)
- LDLR (low density lipoprotein receptor)
- LOC100272216
- LY75 (lymphocyte antigen 75)
- MAGEA3 (MAGE family member A3)
- MAGEA6 (MAGE family member A6)
- MAN1A1 (mannosidase alpha class 1A member 1)
- MTSS1 (MTSS I-BAR domain containing 1)
- N4BP2L1 (NEDD4 binding protein 2 like 1)
- NOS3 (nitric oxide synthase 3)
- OSBPL3 (oxysterol binding protein like 3)
- PDE2A (phosphodiesterase 2A)
- PLCB1 (phospholipase C beta 1)
- PROM1 (prominin 1)
- RAB25 (RAB25, member RAS oncogene family)
- RAPGEF5 (Rap guanine nucleotide exchange factor 5)
- RNASE1 (ribonuclease A family member 1, pancreatic)
- SELENOP (selenoprotein P)
- SERPINF1 (serpin family F member 1)
- TFPI (tissue factor pathway inhibitor)
- THBS2 (thrombospondin 2)
- TRBC1 (T cell receptor beta constant 1)
- TRIB2 (tribbles pseudokinase 2)
- TRPS1 (transcriptional repressor GATA binding 1)
- TSPAN5 (tetraspanin 5)
- TSPAN7 (tetraspanin 7)
- VCAN (versican)
- XIST (X inactive specific transcript)

Decreased expression (27):
ACTC1, BASP1, CDC42, CDC6, CSE1L, CSRP1, DDIT4, DDX3Y, ENO1, FEN1, LAPTM4B, LITAF, MCM2, MCM3, MCM5, MCM6, MLLT11, NME1, PCNA, PLOD2, PPP2R5E, RFC2, SLC16A3, TPM2, TYMS,
ZDHHC6, ZIC1
